Organism: Mus musculus
Source: Enrichr library RNAseq Automatic GEO Signatures Mouse
Set type: genes differentially expressed between conditions of a GEO RNA-seq study

Up-regulated or higher (250):
2310061I04Rik, Aasdh, Abcc9, Acad11, Acta2, Actr3b, Adamts17, Adamts7, Adck1, Akap5, Alad, Alas1, Aldh1l2, Aldh4a1, Aldh5a1, Anks1, Ano1, Ano10, Apip, Apln, Aplnr, Aqp7, Arap3, Arhgap18, Arhgef19,
Armc2, Asb10, Atp1a2, Bcl6b, Bzw2, C1qtnf9, Cars2, Cav1, Cd109, Cd93, Cdh5, Cenpf, Cep55, Ces1d, Cited4, Ckap2, Ckm, Clcn1, Cmbl, Cmss1, Cmtm3, Cngb3, Col6a6, Colgalt2, Coq10a,
Coq5, Coq9, Cox4i2, Cox6a1, Cox7a1, Cpox, Cpt2, Csrp1, Cyfip2, D2hgdh, Dbt, Dcaf4, Dcakd, Dele1, Dglucy, Dhodh, Dipk1b, Dnaaf3, Dnaja3, Dnajc28, Doc2g, Dok4, Gpt, Dut, Ecsit,
Eepd1, Egflam, Eno3, Entpd5, Epha4, Erg, Fabp5, Fastk, Fat3, Fblim1, Fbxl22, Fkbp4, Flad1, Fn3k, Fndc5, Foxred1, Fv1, Gal3st2c, Gal3st3, Galm, Gas1, Gid4, Gimap6, Gm5161, Gng11,
Gpr155, Gpr157, Gpt2, Grb14, Hdac11, Hspa12a, Hspd1, Ifi203-ps, Ift81, Il10rb, Inppl1, Itgb6, Itpkb, Kcnd2, Kcnip2, Kctd12b, Kif11, Kif20a, Kit, Kitl, Klf2, Klhl4, Kmt5a, Ky, Dld,
Lgi1, Lpin1, Lrat, Lrrc15, Lrrn1, Lzic, Magix, Map2k6, Ebf3, Mccc2, Mdga1, Meox2, Mest, Metap1d, Mfap3l, Mgme1, Mif4gd, Miga2, Mlf1, Mrgprh, Mrm1, Mrpl3, Mrpl42, Mrpl45, Mrpl49,
Mrpl55, Mrpl9, Mrps35, Mrps9, Msrb2, Mterf2, Mtfr1, Myct1, Myo1b, Myo1e, N4bp3, Naprt, Ndufa12, Ndufs7, Nes, Nprl2, Nqo2, Nrp2, Nudt3, Nudt6, Nudt8, Oxld1, Pank4, Pcdh12, Pcdh17,
Pcyt2, Pde4a, Pdhx, Pdp2, Pex6, Pgpep1, Pkd2l2, Plxnb1, Plxnd1, Polq, Ppp1r14c, Ppp1r16b, Prc1, Prcp, Prkab1, Prnd, Qrsl1, Qsox2, Rasgrp2, Reep1, Reep5, Ret, Rhot2, Rmnd1, Rpl3l,
Rxrg, Scarf1, Scrn2, Sdhb, Sez6l2, Sh3glb2, Sirt3, Sirt5, Slc16a10, Slc25a11, Slc25a19, Slc25a39, Slc28a2, Slc2a12, Slc36a2, Slc38a3, Slc60a2-ps2, Smco1, Smim20, Sned1, Snn, Sod2, Sox7, Spr, Stap2,
Stmn1, Sucla2, Suox, Syt7, Tbc1d4, Tet1, Timm21, Timm44, Tmem143, Tmem25, Tmem35a, Tmod4, Trmt2b, Tspan13, Tspan2, Ttll1, Ttn, Ung, Uqcc1, Ushbp1, Vars2, Vtn, Whrn, Ybx2, Znrf1

Down-regulated or lower (250):
Qsox1, Clu, Hspb7, Itga5, Tent5a, Nlrc3, Maff, Cyld, Mtmr1, Nppa, Cd44, Sulf2, Slc8a1, Cacna2d1, Entpd1, Bgn, Map1a, Xirp2, Samd4, Snrpn, Col4a3, Ror1, Sacs, Arhgef12, Wwc2,
Furin, Hprt1, Nrap, Usp47, Kremen1, Dst, Nt5c2, Wfs1, Prkag2, Ltbp3, Ccn5, Bmpr2, Adora1, Gal3st2, Cebpd, Fat1, Akap13, Bag3, Ccser2, Slc66a2, Peg3, Lamc2, Tgfb2, Entrep1, Tecrl,
Ankrd1, Olfml2b, Slc6a6, Anxa5, Resf1, Fryl, Vcl, Smyd2, Tbl1xr1, Dync1li1, Smad7, Ehd4, Tox3, Myh7, Maged2, Hao2, Tgfbr1, Aopep, Slc16a1, Cp, Myl12a, Ccn2, Cystm1, Hipk2, Comt,
Myom1, Tlr4, Prkg1, Rlf, Atp1b1, Itgb5, Farp1, Gpx3, Nrg1, Atp8a2, Tnfrsf12a, Amotl2, Cacnb1, Slc25a23, Ankrd45, Creb3, Man1a2, Dicer1, Shroom3, S1pr1, Des, Tmem53, Serpinb6b, Map3k6, Pdzrn3,
Plscr2, Dkk3, Pdzd2, Xirp1, Hspa1l, Zfp697, Styxl2, Per2, Pacsin3, Pam, Fads3, Rtn4, Flnc, Pals1, Rnf115, Prune2, Hsp90aa1, Chrm2, Mrpl33, Tbx20, Babam2, Arhgap35, Sms, Slk, Mical1,
Etv5, Hbegf, Pkp2, Wdfy1, Aff4, 1110002E22Rik, Dpysl3, Bcl2l1, Gab2, Synpo, Pdlim5, Gpc4, Pkp4, Limd1, Fam168a, Ttll7, Setd7, Atp13a3, Nppb, Serpine1, Thsd7a, Sphk1, Crispld2, Zfp568, Fstl3,
Phka2, Adamtsl2, GM15662, Slc66a3, Otulin, Shisa4, Rock2, Pak6, Abat, Abcg2, P3h2, Tmem184c, Popdc3, Ammecr1, Jpt1, Dmd, Amot, C1qtnf6, Slmap, Ppm1e, Hivep1, Fuca2, Clic5, F2r, Calhm5,
Grk5, Enah, Myl1, Golga3, Lgr4, Mapk4, Actn2, Casq1, Arhgap44, Ncam1, Kif5b, Nuak1, Azin1, Plscr1, Rbp1, Gm21430, Zbtb47, Camta1, Mgp, Mafk, Syk, Slco3a1, Jade2, Uchl1, Dok7,
Gm38393, Ptpn11, Fhl1, Anxa4, Tent5b, Napepld, Kcng2, Habp4, Rbm3, Mob1b, Pakap, Zyx, Itgbl1, Proser2, Mical2, Csrp3, Slain2, Tom1, Zkscan5, Podn, Raph1, Dtna, Fbxo9, Slc35f5, Lox,
Zbtb38, Krt80, Masp1, Glul, Mical3, Mfap4, Prnp, Acer2, Bend4, Ino80c, Hspb6, Kcna4, Ppfibp1, Tnnc1, Wls, Cfl2, Bltp3b, Sorbs2, Map3k20, Gnao1, Tmtc1, Smpx, Lgalsl, 3425401B19Rik, 2310057M21Rik

Set: Enhancing Dilated Cardiomyopathy Ttn-Insufficiency GSE112319 1
Study: GSE112319
